Gene list: A549 QUISINOSTAT 100NM 72H
Species: Homo sapiens
Database: Enrichr library Sciplex Drug Perturbation Signatures 2025
Set type: genes differentially expressed after treatment with a drug or compound
Resource: https://jaspar.elixir.no/

Up-regulated or higher (500):
AAK1, ABHD2, ABI1, ABTB2, ACSL3, ACTN4, ACVR1, ACVR2A, ACYP2, ADAM17, ADAMTS6, ADGRG6, AFF1, AFG2A, AFTPH, AGAP1, AGTPBP1, AHNAK2, AKAP12, AKAP13, AKAP9, AKR1B1, ALDH7A1, ANKIB1, ANKRD12,
ANO6, ANXA1, AP1S3, APBB2, APLP2, APMAP, AREG, ARHGAP12, ARHGAP26, ARHGAP9, ARHGEF12, ARIH1, ARPC2, ATAD1, ATG4B, ATP2B1, ATP6AP2, ATP6V0A1, ATP6V1A, ATRN, AUTS2, BBS9, BCL2L1, BICD1, BICDL1,
BIRC3, BMERB1, BOD1L1, BORCS5, BTAF1, BTG1, CA8, CADM1, CADM2, CALM1, CALN1, CALR, CALU, CAMK1D, CAMKMT, CAVIN1, CBFA2T2, CCDC57, CCDC88A, CCN2, CCNY, CCNYL1, CD46, CD55, CD59,
CD81, CDC50A, CDH13, CDKL5, CEMIP2, CENPB, CEP290, CFAP44, CHD4, CHGA, CHGB, CHRM3, CLEC16A, CLIC4, CLTC, CLU, CMSS1, CMTM8, CNKSR3, COL26A1, COL4A6, COPA, COX6A1, CPEB4, CPM,
CREB5, CRIM1, CRK, CSNK1A1, CSNK2A2, CSPP1, CTNNB1, CTSB, CYP24A1, CYTH1, DAAM1, DCAF10, DCBLD2, DENND4A, DFFA, DHX57, DIAPH1, DNAAF3, DNAH14, DNAJC1, DNAJC10, DNER, DNM3, DNMBP, DOCK3,
DOCK4, DOCK5, DST, EDA, EEF2, EFCAB14, EGFR, EGR1, EIF4G3, EIF5B, ELOVL5, EML6, ENAH, ENOX1, ENTREP2, ERBB4, ERC2, EVI5, EXOC6B, EXT1, FAT1, FBXL18, FBXL20, FER, FGD6,
FHIT, FMN2, FNDC3B, FOS, FOXO1, FOXP1, FRMD5, FRYL, FSTL4, FTO, GABRB3, GALNT18, GALNT2, GAN, GDA, GDE1, GINM1, GLS2, GMCL1, GNPTAB, GNS, GOLGB1, GPAA1, GPATCH2L, GPRC5A,
GRB2, GRN, GSTP1, H1-10, H2AZ2, HACD3, HADHB, HECTD4, HERC1, HIP1, HLCS, HLTF, HM13, HOMER2, HS2ST1, HS6ST3, HSP90AA1, HSP90B1, HSPA5, HYCC2, IDS, IGF1R, ISG20L2, ITFG1, ITGAV,
ITGB1, ITM2C, ITPR2, ITPRID2, JAK1, KAT6A, KCNH7, KDM5A, KDM5B, KIDINS220, KIF1B, KIF2A, KIF3A, KIF3B, KIF5C, KLHDC10, KMT2C, KRT19, KTN1, LAMP2, LCOR, LIMA1, LIMCH1, LIPH, LRPPRC,
LRRFIP1, LYST, MACROD2, MAGT1, MAP1B, MAP2K1, MAP3K14, MAP9, MAPRE2, MAPT, MARCHF3, MARK3, MAVS, MBD5, MBNL1, MBOAT2, MED12L, METAP2, METTL15, MFSD11, MFSD12, MGAT5, MINDY2, MLEC, MLF1,
MLLT3, MMAB, MPP2, MRPL13, MTDH, MYCBP2, MYO1E, MYO9A, NALF1, NAV3, NBEA, NBEAL1, NCAM1, NCOA7, NEBL, NECTIN3, NEDD4L, NLK, NME7, NMT2, NOSIP, NPTN, NR6A1, NRXN3, NSMCE2,
NUBPL, NXN, OLA1, OS9, OSBPL8, OTUD7A, PALLD, PARD3B, PAWR, PBX1, PCBP3, PCLO, PCNX2, PCSK1N, PCYOX1, PEAK1, PEG10, PGM2L1, PGPEP1, PGRMC2, PHF14, PHLDB2, PICALM, PIGM, PKM,
PLD3, PLEKHA5, POLR2L, POU2F1, PPFIBP1, PPIB, PPM1D, PPM1E, PPM1G, PPP1R12A, PPP1R12B, PPP1R21, PPP2R2A, PRAG1, PRDX1, PREPL, PRKAA2, PRKCB, PRKCI, PRKCSH, PRKD2, PRKN, PRSS23, PSMD1, PSMD2,
PSME4, PTBP3, PTEN, PTPRN2, PTPRS, PTTG1IP, PUM3, R3HDM1, RAB11FIP1, RAB31, RAB3B, RAB3IP, RABEP1, RABGAP1L, RAD51B, RAI14, RALGAPA1, RALGAPA2, RALY, RARS1, RB1CC1, RBM20, RDX, REPS1, RERE,
RHOBTB1, RIMKLB, RIMS2, RIPK2, RNF216, RNF24, RNFT2, ROBO1, ROCK2, RORA, RPL18, RPL28, RPLP2, RPS16, RPS17, RPS18, RPS21, RPS5, RPS6, RSPH3, RSU1, RTN3, RTN4, RTTN, SACS,
SAMD4B, SBNO1, SCN9A, SDK1, SEL1L, SELENOI, SEMA3C, SERPINE2, SETX, SEZ6L2, SFMBT2, SFRP1, SFTPA2, SHC1, SKIC3, SLC2A13, SLC2A3, SLC35D4, SLC38A2, SLC8A1, SLCO3A1, SLMAP, SMAD3, SMC6, SMG1,
SMURF2, SMYD3, SND1, SNX1, SORBS1, SOX4, SPAST, SPATA17, SPIDR, SPRED2, SRGAP2, SRPK2, SRRM3, SSBP2, ST6GALNAC3, STAT3, STAU1, STC1, STIP1, STOX2, STRBP, SYNJ2, SYT1, TANC2, TANK,
TAOK3, TASP1, TAX1BP1, TCF7L2, TCTN3, TEAD1, TFPI2, TGFB1, TGFBR2, TGM2, TGOLN2, THADA, TIAM1, TIMP2, TJP1, TLN1, TLN2, TMBIM6, TMEM123, TMEM245, TMEM41B, TMTC2, TMTC3, TNKS2, TOM1L2,
TOR1AIP2, TPM3, TPR, TRAPPC9, TRIM37, TRIO, TSPAN5, TTC1, TTC3, TTL, TTLL7, TUFM, TXNIP, TXNRD1, TYW1B, UACA, UBE2B, UBE2E2, UBE2H, UBR4, UGGT1, UNC13A, UNC5D, USP14, USP15,
USP32, USP49, USP9X, VCL, VEZF1, VEZT, VGF, VMP1, VPS13A, VPS53, VWA8, WDPCP, WDR26, WDR35, WDR70, WWC3, XPR1, YWHAB, ZCCHC7, ZFP36L1, ZMAT4, ZMYND8, ZNF367, ZNF638, ZSWIM6

Down-regulated or lower (500):
ABCC1, ABCC2, ABCC3, ABCC4, ABL1, ACACA, ACBD5, ACLY, ADAMTS10, ADCY8, AGR2, AKR1B10, AKR1C1, AKR1C2, AKR1C3, ALDH1A1, ALDH3A1, ALDH3B1, ANK3, ANLN, ANP32B, ANXA2, ANXA4, AOPEP, ARHGAP11B,
ARHGAP18, ARHGEF28, ARID1B, ARID2, ARID4B, ARMH3, ARSL, ASH1L, ASPH, ASPM, ATAD2, ATAD2B, ATE1, ATOSA, ATP2A2, ATXN10, AVL9, BAIAP2L1, BASP1, BAZ2B, BCAS1, BCAS3, BCLAF1, BICC1, BICRAL,
BMPR1B, BRCA1, BRIP1, C5, CA12, CACNA1D, CACNA2D1, CAMK2D, CATSPERB, CCDC138, CCND3, CD109, CD44, CDC27, CDR2, CEACAM6, CELSR1, CENPE, CENPF, CENPP, CFH, CHD9, CLDN2, CLIP1, CNOT10,
CNTLN, CNTN1, CNTNAP3, CNTNAP3B, COL5A2, COMT, CP, CPEB2, CPLX2, CSGALNACT1, CTBP2, CTPS1, CUEDC1, CUX1, CYB5B, CYRIB, DAPK1, DARS1, DDX17, DENND1A, DENND5B, DGKD, DHRS3, DIAPH2, DIAPH3,
DIDO1, DIP2B, DIP2C, DIPK1A, DLG5, DNA2, DNM1, DNMT3A, DOCK10, DSTN, DTL, EBF1, ECPAS, ECT2, EEIG1, EFNA5, EGLN1, EHBP1, EIF4B, ELF3, ELMO1, ENO1, ENOSF1, EPB41L1, EPHX1,
ERBB3, ERCC6L2, ERMP1, ETV4, ETV6, EVA1C, FADS2, FAM107B, FAM193A, FANCA, FANCI, FBXO17, FBXW4, FCGBP, FCHSD2, FGA, FGB, FGG, FGL1, FIGN, FILIP1, FLNB, FN1, FNBP4, FOSL1,
FRK, FRMD3, FTH1, FTL, FUS, GALNT15, GAPDH, GBE1, GCNT2, GCNT3, GDNF, GEN1, GLG1, GLI2, GMDS, GNE, GORASP2, GPC6, GPCPD1, GPRIN3, GPX2, GRAMD1A, GRAMD1B, GSE1, GTF2I,
GULP1, HACD2, HDGFL3, HGD, HIF1A, HJURP, HMGCS1, HMMR, HNF1A, HNRNPA2B1, HNRNPF, HNRNPL, HSD17B11, HUWE1, IGF2BP1, IGF2BP3, IGFBP4, IGSF1, IGSF11, IKBIP, IMMP2L, INO80, INPP4B, IQGAP2, ITGB5,
JMJD1C, JUP, KANK1, KANSL1, KAT6B, KCNK1, KDM3B, KIF11, KIF13A, KIF18B, KIF21A, KIF2C, KIFC3, KLHL5, KRT18, KRT7, KRT8, KRT81, KYNU, LAMB1, LARP1, LDHA, LDLR, LGALS12, LGR4,
LHFPL2, LIMD1, LIN28B, LITAF, LLGL2, LMNA, LOC112694756, LPAR1, LPGAT1, LPP, LRMDA, LRP10, LRP5, LRP8, LRRK1, LRRK2, LTAP1, LTBR, LURAP1L, MACROD1, MAP3K20, MAP4, MAP7, MARCHF7, MCM4,
MCU, MECP2, MED15, MEGF9, MELK, MGLL, MGME1, MGST1, MKI67, MLPH, MPHOSPH9, MSI2, MTHFD1L, MTUS1, MUC5AC, MUC5B, MUSK, MYLK, MYO10, MYO18A, MYO5C, MYOF, MZT2A, NAA25, NAMPT,
NAP1L1, NCOA2, NEDD4, NF1, NFAT5, NFATC3, NFIA, NFIB, NHSL1, NINL, NIPSNAP2, NOSTRIN, NPM1, NPRL3, NQO1, NRCAM, NRG1, NRP1, NSD1, NSD2, NT5C2, NTRK3, NUCKS1, NUP160, NUP210,
OPA3, OPHN1, OSBPL10, PACS1, PAFAH1B1, PAPPA, PAPSS2, PARN, PARP4, PATJ, PBK, PCDH9, PCDHB16, PCED1B, PCSK6, PDE10A, PDE3A, PDE4B, PDE4D, PDE7A, PDE7B, PDE8A, PDLIM5, PDSS2, PDXK,
PER2, PFN1, PHACTR4, PHC3, PHGDH, PHLPP1, PIK3C2B, PLCB4, PLCH1, PLEKHA6, PLPP1, PLS3, POC1B, POLA1, POLK, POLR2A, PPA2, PPP1R9A, PRC1, PRKCA, PRKDC, PROSER3, PRR11, PRRC2B, PSMC4,
PTGES2, PTGR1, PTGS2, PTMS, PTPN12, PTPRJ, PTPRM, PUM2, PUS7, QRICH1, RAB10, RARRES1, RBFOX3, RBM39, RBM47, RBPMS, REV1, REV3L, RFX7, RGS20, RHPN2, RILPL1, RIN2, RNASE12, RNF130,
RNF19A, RNF213, RPH3AL, RPLP1, RPRD2, RRBP1, RTN4RL2, S100A4, SBF2, SCD, SCMH1, SENP6, SEPTIN9, SETBP1, SETD5, SETD7, SETDB1, SH2D4A, SH3D19, SH3PXD2A, SHANK2, SHLD1, SHLD2, SIK3, SIPA1L3,
SLC12A2, SLC16A4, SLC22A23, SLC22A3, SLC3A2, SLC41A2, SLC45A4, SLC7A11, SLC7A5, SLC7A7, SLF2, SMAD6, SMG7, SMIM44, SMOC1, SNRPD2, SPACA6, SPATS2L, SPTBN1, SREBF2, SRPK1, SRRM1, SRRM2, SRSF4, ST6GAL2,
STAG2, STIL, SUCLG2, TACC1, TACC2, TALDO1, TANGO6, TAOK1, TAPBP, TBC1D5, TBC1D8, TBL1X, TBX18, TCF12, TCF25, TCP11L1, TEAD4, TFPI, THRB, THSD4, THSD7A, TK1, TKT, TLK1, TM4SF1,
TM4SF20, TM4SF4, TMEM135, TMEM156, TMEM214, TMEM87A, TMOD3, TMPRSS4, TMSB10, TNFRSF1A, TNRC18, TNS3, TOP2A, TP53, TP63, TPM1, TPM4, TPX2, TRAM1, TRIM56, TUBB, U2SURP, UBE2E1, UBE2R2, UGDH,
UNC13B, UNK, USP3, UTP20, WAC, WDHD1, WDR33, WDR62, WWOX, WWP1, WWTR1, XIAP, XPO1, YAP1, YTHDC2, ZBTB20, ZBTB38, ZC3H3, ZFX, ZMYM2, ZNF532, ZNF609, ZNF618, ZNF644, ZNRF3
